Gene list: CPC011 VCAP 24H-moclobemide-10.0
Species: Homo sapiens
Database: Enrichr library LINCS L1000 Chem Pert
Set type: genes differentially expressed after treatment with a drug or compound
Resource: https://clue.io/

Up-regulated or higher (139):
CYP2R1, ANKRA2, AAGAB, MRM1, DPM2, HDAC1, BAIAP2, ADCYAP1, BTD, BRD3OS, CNKSR1, TBC1D1, ABI2, HEY2, GTF2F1, C1QA, ACTL7B, NFYA, NKAPD1, APOE, ANKRD17, GLP1R, IAPP, TRAPPC6A, DGKE,
ATRX, KAT6A, ZSCAN2, ATP2A2, PRDX3, PKP3, AIRIM, PTPN2, EPN2, AZI2, ATP2C1, HPRT1, P2RY13, ADD3, ARID5B, ARHGAP35, CCDC144A, GPR161, ZC3H7B, CCNA2, CDKN2A, ZSCAN18, PRKAG2, CTBP2, CCR1,
PTPRB, DCUN1D4, ZWILCH, HSD17B6, ME2, HTR5A, EZH1, HNRNPDL, DTX3, C6orf47, APBB2, DTNA, ARFIP1, FLNA, HCRTR2, MARS1, FZD1, CDK8, SIRT3, BTG3, NEU2, DNMT3L, GABBR1, CETN1, RAB2A,
FN1, OR1D2, CA14, DDIT4, BBX, CA5BP1, CLCN7, PAFAH1B1, JPT2, DNAJC9, MNAT1, DIMT1, CD84, CACNA2D3, SPP1, GRB10, ADH5, AKR1C2, ATF7IP, DNAJC12, NPRL3, RASGRF1, REX1BD, EED, GP2,
IFNA2, CAPN5, NIPSNAP1, PLS1, ESRRB, CHEK1, LSM14A, MTMR1, GNAT1, MOG, EDEM3, GRM4, ETV2, CFH, PROS1, ALOX5AP, CST8, CAPZB, UBAP2L, AMDHD2, HACL2, PRB1, DOCK6, CAMK2B, NUP210,
F11R, ADRA2A, ZWINT, HAVCR1, EPS15, ATP2B1, DUSP2, CEBPD, DNAH17, DYNLL1, HEXA, EN2, WWC2, AGK

Down-regulated or lower (214):
ARMCX5, CAMLG, HNRNPC, JMJD7, PAFAH1B3, KIFBP, AMD1, ANKRD34C, ADM, CACNG2, BRCA2, APRT, CASP7, EED, STAT5B, ACTR5, HESX1, RPL39L, ADSS2, GABRR2, CLK4, CES3, GRID2, CDKL5, AGGF1,
HPGDS, CPLANE1, ANKLE2, NPR2, CAPZB, BCKDHB, AMH, ARSD, ATN1, DBN1, H2AC6, ATP5MJ, ANKRD2, NUP133, ZMYM2, DUSP3, CHD9, DKC1, RXYLT1, INPP1, APOC4, SYNGR3, ARF6, B3GALT1, CD86,
ANKHD1, IARS2, GPATCH3, FGF18, AP2B1, KDSR, HLA-DPA1, ADCY1, TM9SF1, RBM6, ARL1, ECPAS, DPY19L2P2, ASGR2, NR4A2, CD47, BLOC1S1, ARMC8, PSME2, TPD52L2, BTN3A1, ESRRA, COL5A1, FAM50A, MAPRE3,
FTSJ1, RBM15B, ARF1, CDK1, CRYGB, CAPNS1, GRK3, TADA3, HSPA13, CRK, COMMD4, TIMM17B, ACTB, BAD, CNOT4, ATG2B, ADGRE3, DOCK5, EPRS1, GFI1B, ADI1, TAFAZZIN, COBLL1, FERMT2, FRAT2,
CRYZ, CETN3, RRP8, H2AC4, CD164, HGF, ANGPTL4, TGFBR2, C2CD2, BNC2, CRYGC, IKBKB, EXOSC4, ARHGAP26, DEGS1, ADAM5, GK, CHST3, CHIC2, COA1, PRDM4, KIF3B, CES1, DDX17, ANXA3,
TSLIG2, SNHG20, KCNK7, SACK1E, ARAP3, NPC1, CNGB3, ELP1, AKT1, EFCAB14, CTTN, HSPA1A, BCL6, C7, SNCA, TGM1, PLXNB2, CDC16, ANKRD36BP2, OXCT1, CAPN2, CRYBB1, PRR5, FLNB, HAUS6,
CREBL2, FGFR2, LAGE3, GPX7, ADRB2, ARPP19, CHRNA4, CRISP3, RRP12, DENR, KCNA2, ACTN4, ZC2HC1C, CHMP6, PRKACA, LINC00652, BCAP29, ATP2C1, CDKN2D, PTMA, LSR, CIAO3, CACFD1, DLGAP1, IFRD1,
HLA-DRA, TRAPPC13, PLEKHH3, ABCC6, PIP4K2B, ATP8B2, GAS7, APPBP2, GABRG2, SHB, GTPBP4, COX6B1, FUBP1, CALM1, H2BC5, GFPT1, CYP1A2, PRDM2, GPM6B, UBE3C, HAUS7, FGFR3, SPTAN1, GUCY1A2, GM2A,
FOLH1, DCAKD, ERVMER34-1, ABHD2, H2AC8, ANO10, FCAR, NALF2, C6orf62, UBE3B, DIPK2B, CAMSAP1, SMNDC1, PSMG1
